Gene set: estrogen GSE48927 mcf7:198
Species: Homo sapiens
Database: Enrichr library MCF7 Perturbations from GEO
Study: GSE48927
Set type: genes differentially expressed in MCF7 cells after a perturbation
Resource: http://www.ncbi.nlm.nih.gov/geo/

Up-regulated or higher (390):
A4GALT, ABAT, ABCE1, ABLIM2, ADCY1, ADCY3, ADCY9, ADISSP, ADM, AGPAT5, AKAP1, ALKBH2, AMD1, ANKRD33, AP1B1, AP1S2, ARRDC4, ASB13, ASCL2, ASNS, ASNSD1, ATAD2, ATAD3A, ATP1B2, AUNIP,
B3GALNT1, BARD1, BCYRN1, BLVRB, BOD1, BOP1, BYSL, C1QBP, C7, CA12, CA2, CAP2, CARD19, CASP7, CAV1, CCDC86, CCDC88C, CCL22, CCND1, CD44, CDC45, CDCA5, CDCA7, CDT1, CELSR2,
CENPP, CEP55, CHCHD4, CHEK1, CIPC, CISH, CITED4, CKS1B, CLMB, CMC2, COLEC12, COQ8A, CRAT, CT62, CTPS1, CUEDC1, CXCL12, CYP26B1, DCPH1, DDIAS, DDIT3, DDX10, DDX21, DDX39A, DDX6,
DEPTOR, DESI1, DKC1, DKK1, DSCC1, DSCR4, DTL, EEIG1, EGLN2, ELP2, EMG1, ENTR1, EPS15L1, ERRFI1, ESAM, EXOSC2, EXOSC4, EXOSC5, EXOSC8, F12, FAM216A, FAM86C1P, FAM86C2P, FAM86DP, FAM86HP,
FCMR, FEN1, FGD3, FHL1, FJX1, FKBP4, FLNB, FOS, FOXC1, GADD45B, GALNT4, GEMIN4, GFOD1, GFRA1, GHSR, GINS2, GINS3, GPATCH4, GPD1L, GPR68, GREB1, GRWD1, HAGHL, HDDC2, HEATR1,
HERC5, HERC6, HEY2, HNRNPAB, HSPB8, IER3, IGFBP4, IGFBP5, IL17RB, IMP4, IQCF1, IRF1, IRS1, IRS2, IRX2, ISOC1, ITPK1, KCNK15, KLF10, KLF4, KLHL21, KRT13, KRT15, KRT19, LINC01291,
LRIG1, LTV1, LYAR, MAK16, MAP6D1, MAPKAPK3, MCM10, MCM2, MCM3, MCM6, MED13L, MESP1, METTL1, MICB, MID1IP1, MIRLET7G, MLKL, MOCOS, MPPED2, MREG, MRPL12, MRTO4, MTFP1, MTHFD1, MTHFD1L,
MTHFD2, MYB, MYBL1, MYC, MYEOV, MYOF, NADSYN1, NAT10, NAV2, NDUFAF2, NDUFB2-AS1, NEIL2, NFKBIA, NHERF1, NIFK, NIP7, NME1, NMRAL2P, NOB1, NOC3L, NOL8, NOLC1, NOP16, NOP2, NOP56,
NOP58, NPM3, NR2C2AP, NRIP1, NT5C2, NUP210, NUP35, NXNL2, NXT1, OCLM, OR8B12, P2RY11, PAK1IP1, PAM16, PCDH19, PCNT, PCOLCE2, PCP4, PDCD2L, PDXP, PEAK1, PES1, PEX11A, PFAS, PGR,
PHLDA1, PKIB, PLOD2, PMAIP1, PNO1, PNP, POC1B, POGLUT1, POLA2, POLR2D, POLR3K, PPAN, PPAT, PPRC1, PRAG1, PRIM1, PRMT5, PRSS23, PSMG1, PSPH, PTRH1, PUM3, PUS1, PUS7, QSOX2,
RAB30, RAB31, RABEP1, RABEPK, RAPGEFL1, RARA, RASA3, RASGRP1, RBM14, RCBTB1, RCL1, RELB, RERG, RET, RFC4, RFWD3, RHOD, RINL, RLN2, RMI2, RPF2, RPIA, RPL29, RPP25, RPP40,
RPS7, RRP12, RRP8, RRS1, SCNN1A, SEC14L2, SEMA3B, SFXN2, SGK1, SGK3, SIAH2, SIGLEC15, SLBP, SLC16A6, SLC19A1, SLC1A5, SLC20A1, SLC22A5, SLC24A3, SLC25A19, SLC25A22, SLC25A24, SLC25A28, SLC26A2, SLC29A1,
SLC2A1, SLC35D4, SLC35F2, SLC35F6, SLC39A14, SLC3A2, SLC7A1, SLC7A5, SNAR-A1, SNHG1, SNHG15, SNHG17, SNHG9, SNORA18, SNORA24, SNORA25, SNORA61, SNORA67, SNORA70, SNORD104, SNORD31, SNORD49A, SNORD6, SNORD80, SNRPA,
SNX24, SOX3, SRSF1, SRSF2, SRSF7, ST8SIA6, STC1, STC2, STOML1, SULF1, SURF2, SYBU, SYT12, SYTL4, TAP1, TFF1, TGIF2, THBS1, THNSL1, THOC5, THSD4, TIFA, TIMM8A, TIMM9, TIPARP,
TLCD3A, TMEM268, TMEM64, TOMM40, TPBG, TPD52L1, TRA2B, TRIM61, TRIM8, TRMT1, TRMT61A, TSEN2, TSKU, TTF2, TWNK, UBE2T, UBIAD1, UCK2, UFSP1, UGCG, UHRF1, UTP4, VEZF1, VGF, VPS9D1-AS1,
WDR12, WDR4, WDR46, WDR75, WWC1, XBP1, XKRYP7, XRCC3, YDJC, ZC3H8, ZDHHC23, ZNF239, ZNF529, ZNF562, ZNF696

Down-regulated or lower (209):
ABCA1 ABCC5 ABHD12 ACAA2 ACKR3 ADGRV1 ADTRP ALDH1A3 ALDH3A1 ANKMY2 ANKRD50 ARHGEF16 ARID5B ARNT2 ATOSA ATP1B1 ATP2A3 ATP2B1-AS1 BAMBI BCAR3 BCAS3 BCL3 BCL6 BHLHE40 BIK
BLOC1S1 BMF BMP7 BMPR1B BMPR2 CAB39 CALML5 CBX6 CCNG2 CDC42EP4 CDKN2B CEACAM6 CEMIP CMBL CMTM8 CMYA5 CRACDL CREB3L2 CRISPLD2 CTNND2 CTSK CYP1A1 CYP1A2 CYP1B1 CYSRT1
DAB2 DDAH2 DDX43 DHCR24 DIP2B DNAJC22 DRAM1 EDC3 EFHD1 EFNA1 EMP1 ENC1 EPB41L5 EPHB3 EPN3 ERMP1 FAM174B FBXO33 FNBP1 FOXN4 GALNT12 GLP2R GLRX GPATCH2 GRAMD1A
GSX2 GULP1 HBP1 HECW2 HEY1 HILPDA HIVEP1 HPS3 ID2 ID3 IDH1 IGFBP3 IGSF3 IL10RB IL1R1 IRF2BPL KHNYN KIAA0513 KLHL24 KYNU LIMA1 LIMCH1 LITAF LOC100129034 LXN
LYPD3 LYPD6B MAOA MARCKS MCCC1 MEGF6 MEGF9 METTL25 MIPEP MSX2 MT1F MT2A MUC13 MXD4 MYO6 N4BP3 NDRG1 NECTIN3 NOTCH3 NUAK1 NYNRIN OAT OFD1 OR2M5 OVCH1
PAQR7 PDS5B PIGV PLEKHF1 PLEKHF2 PLK2 PNRC1 PPFIBP2 PRICKLE2 PRKCH PRKD1 PRSS2 PRSS8 PSCA PSMG3-AS1 RAB11FIP4 RAB20 RAB9A RASD1 RFTN1 RND1 RND3 RXRA S100G S1PR3
SALL4 SASH1 SCAMP5 SCARNA27 SELENBP1 SERPINB1 SH3BP4 SH3RF1 SHISA2 SIDT1 SLC2A10 SLC44A2 SMAD3 SMARCE1 SNF8 SNTB2 SOCS2 SOX13 SOX2 SPDEF ST3GAL1 SUSD6 SWAP70 SYCP2 TEAD2
TENM3 TFPI TGFB2 TGFB3 TICAM2 TLE1 TM4SF1 TMEM131L TMEM135 TMPRSS2 TMTC2 TNFRSF11B TNS3 TP53INP1 TP53INP2 TPSB2 TRAFD1 TRIB1 TRIM25 TRIM49D1 TSPAN9 TXNRD1 UGT1A6 VASN VIPR1
VTCN1 WWC3 YPEL2 YPEL3 ZFP36L2 ZNF217 ZNF277 ZNF296 ZNF467
